HDAC2 KD human GSE52232 sample 2890
Homo sapiens, Enrichr library Gene Perturbations from GEO

Study: GSE52232
Set type: genes differentially expressed after knockdown, knockout, mutation or overexpression of the named gene
Resource: http://www.ncbi.nlm.nih.gov/geo/

Up-regulated or higher (300):
SPINK1, GRN, JAG1, NDUFB8, MRFAP1, SURF4, GNS, LILRB3, MYL12A, DNAJC8, LMO4, FGFR3, LAPTM4B, RPS16, ARHGEF18, GSTP1, COX8A, CXXC5, BHLHE40, ERAP2, JUND, DPYSL2, TCAF1, CYB5R3, SERF2,
FSCN1, RUSC1, LRRN3, VAMP8, BANF1, TOMM7, H1-0, PCCB, A2M, ALDH9A1, DYNLRB1, TMEM109, ATP5MF, HNRNPD, CTSD, SEC11A, EIF3L, CARHSP1, INIP, GSTM1, RPL18, F2R, LSM7, FLOT2, RPS15,
SEM1, WDR72, TOMM20, LRRC74BNL, QDPR, LMBRD1, LOXL4, LRP3, SHISA5, MICOS13, TECR, SERPINA5, MYH9, GABPB2, LAMTOR1, PHPT1, COMMD3, DHRS3, ATP1B1, CD24, IDH1, DUSP3, RBX1, UQCRC1, SEL1L3,
DDX51, MARCKSL1, CCN2, ZDHHC7, ERGIC3, BSG, CSTB, ACTB, IL18, HEXB, DAP3, APOE, TMEM17, ACTN4, DYNLL1, SLC16A12, RN7SL1, S100A10, SOX4, SRP14, H2BC12, ZYX, PGLS, APOA2, KHDRBS1,
RPS25, ILK, ZMIZ1, ATP6V1F, VIM, CNIH4, ITM2C, RPS10, FGA, TFF3, DBI, TMA7, SERPINB6, MGST2, SAT2, SMS, PRDX5, TXNDC12, MSH3, CTSA, FCGRT, MRPS6, GLMP, MYL12B, ZNF428,
VTN, PEBP1, HSPB1, RPL19, GPX2, GSTK1, QPRT, PGRMC2, LAMP1, CAPNS1, APEX1, DUSP5, TUFM, RPL35A, EEF1G, RPS27, MAOB, NDUFB11, TTYH3, NDUFB3, PDCD7, PRC1, GLG1, TUBB, SLC25A23,
LAMA5, ARF5, PRSS23, NDUFB2, GNAS, NDUFS5, NDUFA12, TM4SF4, LAMTOR3, XPNPEP3, MSRB2, GPC3, TRAPPC2L, ATP5F1EP2, DAZAP2, CDC14B, CLIC1, BRI3, JUP, PFDN1, TLE5, CFL1, ATP9A, ATP5ME, GC,
PEPD, RPS13, BTG1, HES4, HACD3, TMEM140, BAMBI, BMP2, LMNB2, GJC1, DHCR7, CYBA, COX6C, RACK1, RASD1, ANXA5, FAU, BCL2L1, MAP1LC3B, COX7A2, XTBD1, TBC1D7, ECH1, RPL3, NDUFA1,
RAB7A, AHCY, KDM5B, ATP5MC2, HINT1, RCE1, GNPDA1, EIF3F, TUBB2B, TUBB3, CST3, CDH2, NOP53, QARS, LOC729603, MDK, NPC2, ORC6, RPL30, DCTN2, GSTM2, PLAAT3, MT1F, COX5B, NDUFA13,
KIF13B, NIPSNAP1, NREP, APP, RPLP2, ATP6V0D1, SLC25A3, FGL1, YWHAH, UQCRH, RHOB, RPL39, RPL41, AKR1D1, TM4SF1, H4C3, IGF2R, TAGLN2, CSRP1, DYNLT1, ALCAM, ROCK2, TEAD2, NDUFA3, SPOCK2,
PROM1, TUBA1B, PYGB, H3-3A, TSG101, NDUFB7, ATP5PO, UBD, UBA52, DAB2, PRDX3, ATP5PD, TCIM, TMEM258, RNASEK, HIBADH, SERPINB1, MTPN, CHCHD10, RAB5B, ULK1, COX6B1, UBB, NDUFB5, CCND1,
CLCN7, RBM4B, DAD1, PPP2R1A, PTOV1, PRXL2A, ZNF549, SLC20A1, LAMC1, PTBP3, GPX4, PMM1, ATP5PF, TMBIM6, HABP2, RPS11, ACP1, WBP2, SCD, PAFAH1B3, MYL6, ELOB, TF, RPL37A, RAB11FIP1

Down-regulated or lower (300):
TIMCC, OAZ1, MT1A, SOD1, CREB3L2, TIMM10, EIF4A1, CXCL8, HIGD2A, STARD7, HDAC2, NOP56, HNRNPAB, P3H2, SNRNP25, TRIP6, MRPL18, NUP37, UQCRQ, PRR13, NSUN2, MT1E, CCDC34, IMPDH2, CMSS1,
UROS, FTH1P3, SRPRB, HSPA1B, MARCKS, ADRM1, MRPS26, GJA1, CIAO2B, PEX5, CDK4, SCARB2, SNRPB, TOMM70, ATP1B3, MRPS10, ATIC, ODC1, DHRS7, KRTCAP2, LDHA, ANXA2P1, SELENOM, XRCC6, ALB,
RARS1, HSP90AA1, IFT38, SSU72, DNAJA3, UTP6, CNDP2, HTATIP2, SHMT2, RPN1, ASCC2, MT1X, VDAC3, EIF1B, PTTG3P, JKAMP, RRP36, UBE2M, COX17, PTTG1, PSMA4, BOP1, TOMM40, EFHD2, KRT8,
STRA13, HMGCS1, EEF1A1, HMGN1, PDCD5, PMM2, DNAJA1, SLC7A5P2, HDDC2, SRXN1, PABPC1, EIF3G, GLA, CYC1, COPS3, YBX1, GATAD2A, SEC61A1, SRSF6, DESI1, OLR1, CDC20, ZNF593, SRM, EIF3E,
PA2G4, GDF15, EIF3B, GRPEL1, CBX6, PSMA1, NEDD8, CCT2, LDLR, LASP1, PUF60, PSMB6, PSMB1, RPS3A, HSPA8, MSRB1, PTDSS1, CEBPB, RPS26, EBNA1BP2, GARS1, CMAS, CXCL5, RANBP1, FBL,
ETF1, SLC7A5, EGLN2, CIB1, DYNC1LI2, DHX15, DDX39A, YARS1, HDAC1, RAI14, ZFAND5, PAICS, CHLSN, PSMC1, GAL, YWHAG, DNAJB11, TRABD, PCBP1, MRPS17, PSMC5, EPDR1, MT2A, PHF5A, POLE3,
IGFBP3, LIN28B, ANXA2, KCTD5, CHCHD2, TGFBI, GLRX5, NCOA7, ATP6V0B, TUBA1C, ENO1, ATL3, CEBPD, RPL17, PSMB7, PRDX6, RPS17, TMEM205, ORM1, ARHGDIB, CXCL16, DIMT1, MRPL22, CHMP2B, CYP1A1,
CRELD2, ID1, RBM14, RPL35, CEMIP2, PSMA5, CISD1, TUBA1A, TACC1, FTL, TGOLN2, AKR1B10, LYAR, HEATR1, MAT2A, XBP1, S100P, H2AZ1, TBCA, COX7C, ILF2, C1QBP, NDUFS8, HSP90B1, POLR2F,
NPPB, MANF, CENPV, NUCLEOLIN, RPL5, TAX1BP1, HSPA1A, TPT1, TXNDC17, PSMB10, PSMC2, CAMK2N1, FEN1, AFP, EMC6, SCAMP3, TPM2, HSPD1, TFRC, CCN1, ECHS1, NFKB1, MRPL17, SRP9, IMP4,
RPL11, PRDX1, RPL7L1, GTPBP4, HSP90AB1, FASN, SEPTIN9, CKS2, BOLA2, NIP7, ATF4, SPP1, PTGR1, PSMA6, SEC23B, RAB5IF, A1CF, ARPC2, YBX3, EPRS1, NXT1, SLC2A8, ARF4, CCT3, SDF2L1,
TNFRSF21, ITPA, KPNB1, NOL7, PLIN3, PPA1, AURKAIP1, PDHA1, CCL20, PRDX4, AKR1C2, RPS27A, PSME4, NUDC, TUBB4B, FKBP11, PAM16, ATP5F1B, LSM3, DKC1, UTP4, IMP3, RPS2, JTB, AARS1,
ANXA1, PLIN2, PCNP, RPL10A, CCT6A2P, PFN1, EIF4G2, TM4SF5, YIF1A, APOB, AIMP2, CCT7, SLC25A5, CTSL, LCP1, MALSU1, ADSL, BZW2, LAIR1, NQO1, CKS1B, SSR2, GSTO1, ARPC5, GSPT1
